Experiment: NFYB KD MOUSE GSE56838 CREEDSID GENE 1342 DOWN
Species: Mus musculus (genes given as human orthologs)
Database: ChEA3 benchmark signatures
Content: genes that go down after a single transcription factor is knocked out, knocked down or overexpressed (GEO study)

Genes (247):
CCDC160, FAH, TULP2, BBS1, STYXL2, ANKRD37, BCDIN3D, CALCA, KNG1, GJB5, CD68, TCL1A, SLC43A3, NUPR1, PKHD1, SNX1, AASS, ACBD7, LACTB2, CDYL2, PHGDH, POGLUT2, ANO9, HES1, BHLHE40,
STMN2, SLC25A13, ALDH18A1, CKS1B, DHDH, HCK, ACTN3, A4GALT, KLF2, HIBCH, SLC25A12, MTHFD2, RLBP1, FZD5, STRA8, SLC1A4, PARP16, GPT2, H1-0, BLNK, LEMD1, CUBN, NEAT1, MCF2, B4GALNT4,
MYO1G, HINT2, PYCR1, PDLIM4, ZIC2, TST, PORCN, INHBB, VEGFA, GPA33, KLK1, CLCNKB, CATSPERD, MITF, ELF3, MTTP, PDCL, FHOD3, TSPO, ASPG, CCDC89, LIX1L, GPRC5B, PM20D1, ADHFE1,
RCN3, PFKP, UGDH, TNFSF13, CETN2, CPT1A, MRPL41, HOPX, ADGRD1, ATF4, OSBP, TET2, CRISP1, CTSF, SRGN, BRWD3, GPX7, LRRIQ4, NADK2, TMEM256, FBXO16, TTC12, TNNI3, CDC25B, FRMD4A,
MICAL1, OTUB2, G0S2, TMBIM1, VWF, LRRC34, LY75, ATP10D, PCYOX1L, HACL1, PECAM1, PNPO, CHSY1, PCK2, CEACAM20, SLC47A1, PDE9A, KDM4A, GSTM2, SMOC1, SLC15A1, GJB3, GNA15, TRIB3, MAP10,
SLC38A5, WFS1, MIA, FXYD6, ZBTB8B, NOS3, PLA1A, MYO1F, SPTSSA, GAB1, PPP1R1A, CDS2, GTSF1L, RAB34, GSTT1, SEMA4A, GTSF1, ACCSL, IFITM3, SLC2A3, SDF2L1, ALDH1L2, THY1, CALML4, GSTA3,
SMARCD3, ALDOC, TEKT1, ELP4, CYP39A1, HSPB6, SAPCD2, NFYB, PSPH, ANKMY2, OVGP1, DRC9, GM2A, ARRDC4, MSL3, AURKC, SFRP1, RNF5, PPEF2, CABP4, MAVS, SLC11A1, ANP32A, OOEP, BDH2,
AIRE, TM7SF2, SLC25A16, LRRC8D, GLI2, EBP, FADS2, PRX, SIX1, SULT6B1, GSTT2, H3C2, OXNAD1, SLC9B2, TTC29, NKX6-3, ACOT1, DICER1, STMN3, LGALS3, AIFM1, EPHX2, CYP20A1, HSP90B1, POLR3GL,
URAHP, NDRG4, ANKRD35, CCNG2, PLAAT3, EPX, HAL, CHAC1, AURKB, CRYZL1, MANBA, NQO2, MORN4, MYO5C, TDRD12, AIM2, NDRG2, ASCL2, PNRC2, CYB5B, IER3, JDP2, TGFBI, EGLN3, ITPKA,
HK1, TNFSF9, PDGFRB, CFAP144P1, KLHL10, UPK3BL1, LGMN, SLC7A1, PSAT1, LOXL2, ACAT2, TCEANC, ALKBH6, EGR1, CDC25C, BNIP3, TNFSF11, A2M, RNF19A, SPP1, SMPDL3B, ZIC5
